Organism: Homo sapiens
Source: Enrichr library LINCS L1000 Chem Pert
Set type: genes differentially expressed after treatment with a drug or compound
Resource: https://clue.io/

Up-regulated or higher (42):
AAGAB, AAK1, ADAM10, ADGRE5, ADH5, ADRB3, AGL, ANKRA2, ATG3, ATN1, ATP2A3, C2CD5, CACNB1, CD40, CD7, CNOT6, CPNE3, CRIPT, CYP2J2, DCAF10, DNTTIP2, DPT, EAF2, EPHA3, EPOR,
ERG, GRID2, HTRA1, IGHM, IRS4, ITFG2, L1CAM, MAIP1, MTCL1, NALF2, PTK2B, RIMS2, RRP1B, SERPINB3, SLC30A10, ZSCAN12, ZYX

Down-regulated or lower (37):
DLGAP4, SNTB2, PXN, TGM4, SEC61A2, COMT, FDFT1, KIR2DS5, HNRNPA3, ITSN1, BAIAP2, IL16, HUS1, PGRMC1, ZNF821, MPP3, CACYBP, NOTCH1, CBFA2T2, PRG4, MBNL1, FNDC4, BECN1, NR4A3, WASF3,
IER3IP1, CD36, ITIH4, RAC2, SASH3, CYP39A1, ATP2A3, KCNF1, ZNF132, DSG2, ACO2, ARFGAP1

Set: CPC019 HA1E 6H-BRD-K28120860-10.0
